Organism: Homo sapiens
Source: DSigDB
Evidence: expression signature from Connectivity Map microarrays

Up in MCF7 cells (1):
MAFF

Compound: ikarugamycin
